Gene set: GATA2
Organism: Homo sapiens
Source: Harmonizome dataset LINCS L1000 CMAP CRISPR Knockout Consensus Signatures
Set type: gene perturbation
Association: gene-gene associations by differential expression of gene A following perturbation of gene B
Measurement: gene expression by L1000 assay
GATA binding protein 2. This gene encodes a member of the GATA family of zinc-finger transcription factors that are named for the consensus nucleotide sequence they bind in the promoter regions of target genes. The encoded protein plays an essential role in regulating transcription of genes involved in the development and proliferation of hematopoietic and endocrine cell lineages. Alternative splicing results in multiple transcript variants.[provided by RefSeq, Mar 2009] (NCBI Entrez Gene Database, 2624)
Link: https://ncbi.nlm.nih.gov/gene/2624

Increased expression (250):
SERPINA1, TNNC1, GALC, AMIGO2, IFITM1, IFI44, CXCL10, IFIT1, UCHL1, PCNA, ADD3, IFI27, ANO1, CASP10, KCNJ2, DKK3, GALNT6, TBX2, ZNF395, IFI44L, HSPA6, TNFSF10, LY75, H2BC5, EGR2,
CADM1, SLC1A1, RGCC, SIK1, DKK2, WIF1, GNAS, ANOS1, WARS1, SCGB2A1, IFIT3, SPRR3, CTSS, SLC2A3, TADA2A, NEBL, SCGB1D2, PADI2, ITM2A, PLAUR, HOMER1, APOBEC3A, RGS1, MLLT3, LGALS3BP,
SCPEP1, LGALS13, MX2, ALOX5AP, CLEC7A, WFDC1, ZMYND8, PDLIM5, IKBKE, TYMP, ARHGEF3, RAB11FIP1, DLD, NPTX2, EFHD1, IVNS1ABP, CHST15, TUBB6, CLEC2B, PRPF4, SLC39A8, CKM, PEG10, FTH1, HACD3,
EGR3, TMEFF1, CRABP1, PAPSS2, KLHL41, CLIC5, MYO6, CA12, GOLT1B, HSP90B2P, IER5, EDNRA, ERBIN, VIM, C5AR1, SLC26A2, ZFAND5, KRT13, SERPINI1, EDN1, OLFML2A, ATF3, TTN, NCF2, MYL11,
DNAJA3, CDA, MYOT, TRIM22, MTMR11, PLAAT4, ANXA3, KYNU, ERLIN2, LY6E, MYBPC1, RAI14, KCNJ15, TACSTD2, NPR3, DIAPH2, RRAD, RIGI, DDX21, MAN2A1, PTHLH, BST2, OGFOD3, AGL, COG2,
TNS3, PPFIA1, CHEK1, VTCN1, HERC6, TOX, COL5A2, KLF4, MYL2, NLRP2, TICAM1, MYL1, CHST11, ALG13, IRF7, MYOZ2, FERMT1, SHB, PTPN22, NAMPT, NCDN, TOMM20, MXI1, C2CD5, PLXNC1,
RARA, OAS2, SLC39A4, CSRP3, P4HA1, SERPINB9, NEDD9, PPP1R15A, IARS1, CYB561, TPD52, PNMA2, ADM, SCGB2A2, ABCC1, MCL1, SHANK2, HBEGF, GPR37, MB, TPM3, RAB38, VWA8, LMBRD1, AREG,
DSTN, LIMCH1, PMAIP1, MYBPC2, CRCT1, ATP2A1, DDX60, GPER1, NR4A2, RYR1, OPTN, SAT1, ISG15, RASSF2, RCAN2, KCTD12, PDLIM1, IGF1R, PIEZO2, ARPP21, SLC7A7, CELSR1, PHF20L1, ZFP36, GPR65,
TNNC2, FXYD5, AGTPBP1, POLR2I, EXT1, FADD, OAS1, PELI1, CSTA, RBM26, MXRA5, FGR, TMEM35A, IL36G, PLA2G4A, TSNAX, CXCL11, PEG3, KRT6A, FCGR2A, RBM34, MYH2, ACTA2, MYOM2, BASP1,
CD70, KLF10, LDB2, ETNK1, SERPINB1, LGALS3, SGK1, GRAMD2B, SMPX, CTTN, WSB1, TNFSF13, BHLHE41, DMXL2, S100A12, ARMCX2, ZC3H12A, VPS35, CD55, APBB2, FZD10, SIRT3, PMEPA1, OAS3, PRKCQ

Decreased expression (250):
POLR2D, PLA2G2A, NUSAP1, NNMT, MAOA, ADH1B, PCOLCE2, HLA-DQA1, ANPEP, REG1A, GRB7, PLIN1, CCL19, ADIPOQ, CD9, PIPOX, SKIC8, ACKR1, TIMP3, NR2F2, HMG20B, NUPR1, GDPD5, SERPINF1, SDC2,
SORBS1, DNAJB6, PID1, KHDRBS3, TFF3, BEX1, TIMP4, AGR2, REG3A, RAB13, AZGP1, GPX3, NPRL2, SORBS3, RARRES1, GAPDH, IKZF1, HP, CDC42, MATN2, EFEMP1, MYO5C, NRN1, SFRP1, TGFBR2,
ALDH1L1, LMO3, ELOVL2, NDRG2, YEATS4, FABP4, SPR, KRT7, HACD2, VPREB3, PLAT, CFD, VCAM1, CYP1B1, GPX1, DPT, KCND3, CNN1, CHRDL1, ITIH3, F13A1, CSRP1, KANK1, AKAP8L, LYVE1,
PRKAR2B, FHL1, CIDEC, DEPP1, CDKN2C, MFAP5, NCK1, ALDH4A1, GATA2, PCK1, CYFIP1, PRC1, SMTN, SYNE3, CRYL1, CDC25A, DHRS3, C4BPB, MMP9, GZMK, LTB, CASP2, AKAP12, LCP1, GPNMB,
PLOD2, AP2S1, BTG1, SERPING1, CHI3L1, ASAP2, SCD, LEP, CXCL1, REG1B, TOX3, TRIM29, PYGL, NT5DC2, PBK, LPIN1, HTRA1, TM7SF2, FERMT2, CIDEA, MARCHF3, NPR1, FBXO3, PXDC1, C3,
SERPINA3, PLXNB1, HEBP2, HMGCS1, PPP4C, TNFAIP2, CD2, ELOVL5, APOA2, LYZ, TNC, BHMT2, SNX7, HOXB7, CILP, ATP2A3, PIR, XPO7, C1S, C1QTNF3, TBX3, TMED3, HOXC6, GLYAT, CCL21,
SHOX2, KRT10, LORICRIN, TSPAN1, CANT1, STK39, COBLL1, HHEX, AOX1, DAAM1, PIMREG, DLGAP5, SHMT1, ATP2B4, GNA12, CROCCP2, CST3, DDR2, F3, NEAT1, NKX3-1, APOD, BATF3, DMTN, PEX11A,
FGL1, MLXIP, CD209, GLUL, TGFBI, APMAP, FADS3, SLC25A1, CSRP2, A2M, WASF2, MDM2, ITGB4, TFF1, ILF3, EDNRB, RDH5, S100B, SRPRB, CXCL14, TUBB2A, UNC45A, CDK2AP1, MUC1, TSPYL5,
GYPC, AP2M1, APOB, TPD52L2, RDH11, MAP3K5, RUNX1, APOA1, TBC1D9B, TRIB2, NPEPL1, SIAH2, BACE2, C1R, RAPSN, PLK1, KEAP1, TCN1, ACTG2, UGT2B28, APCS, FGF13, MSRA, PCBP1, UGT2B4,
DHDDS, CGA, PRKACB, CCNE1, FBXO5, C7, SERPIND1, HSD11B1, IDH2, WWTR1, S100P, RAI2, SPRED2, H1-0, ASPH, DDIT3, ELN, DNM1L, CCNB2, TMEM106C, APOC3, CALB2, CTSF, CENPE, HPD
